Organism: Homo sapiens
Source: Harmonizome dataset LINCS L1000 CMAP Signatures of Differentially Expressed Genes for Small Molecules
Set type: small molecule perturbation
Association: gene-small molecule associations by differential expression of gene following small molecule perturbation
Measurement: gene expression by L1000 assay

Increased expression (59):
KLK6 ATF3 EEF1A2 DUSP5 MPO PRSS2 MAFF CD24 1060P11.3 WEE1 CBFA2T3 PEG3 LTF GADD45B EGR2 TUFT1 KLF6 H1-2 LIPG KDM5B STAR FOSB KRT15 CCNL1 ID4
CCL2 RHOB RAB11FIP1 ZFP36 IER2 HIVEP2 PPP1R15A CLU PTBP2 EGR3 IDH2 FRY CADM1 STX1A EGR1 SSBP2 DHRS2 JUNB TKTL1 ARHGAP29 NFKBIA BTG2 NR4A3 JUN SULF1
RELB PTGS2 SOX9 TNFAIP3 TIPARP KRT19 GSE1 NR4A2 EZR

Decreased expression (78):
ACOT9 ARPC1B B3GNT1 C1QB CCND1 CD59 CDK4 CNPY2 CSRP2 CTSH CTSL DAG1 DCK DLD DNAJA3 ENPP2 ERBB3 ESD FEN1 FSTL1 GGH GNG10 GNS GOLM1 GOLT1B
GSTP1 HLA-DPA1 HLA-DPB1 HLA-DRA HMGA2 HNRNPA0 HSPA1A HSPA8 IDO1 IFITM2 ITGB1BP1 KDELR2 KIF20A LAPTM4B LYPLA1 METTL9 MGAT2 MT1E MT1F MT1HL1 MT1X MTDH NANS NETO2 NMU
NPC2 NUP62 OSBPL8 PEG10 PGAM1 PRDX4 PTDSS1 RCN1 RECQL RNASE1 RPA1 RPIA SERPINE2 SLC39A8 SLC5A3 SPARC TBC1D16 TBC1D4 TLCD3A TM9SF2 TMEM97 TRIM14 TRIP6 UAP1 UQCRB
VCAN VOPP1 WSB2

Set: BRD-A24643465_homoharringtonine_A375_6.0_h_10.0_um
